BRD-A28318179_-666_HT29_6.0_h_10.0_um
Homo sapiens, Harmonizome dataset LINCS L1000 CMAP Signatures of Differentially Expressed Genes for Small Molecules

Set type: small molecule perturbation
Association: gene-small molecule associations by differential expression of gene following small molecule perturbation
Measurement: gene expression by L1000 assay

Increased expression (9):
ADD3 FOLR1 GMDS ITM2A PAN2 TFF1 TFF3 TMED3 TSPAN8

Decreased expression (22):
CHI3L1, SWAP70, EPAS1, CPE, DNAJB6, IDO1, ZNF395, BCL11A, SNX7, SULF1, HOXD1, RAPGEF5, TPD52, LYPD1, PEG10, IFNAR1, CD40, HBB, CD38, IGHM, HNMT, ST6GALNAC5
